Organism: Homo sapiens
Source: PTMsigDB
Category: sites that change under a drug in P100 assays

Proteins with sites that go up (98):
- DLGAP4 (DLG associated protein 4): T915 up
- PSMD4 (proteasome 26S subunit ubiquitin receptor, non-ATPase 4): S256 up
- FOXN3 (forkhead box N3): S448 up
- PPFIBP1 (PPFIB scaffold protein 1): S37 up
- EIF4B (eukaryotic translation initiation factor 4B): S422 up
- PATZ1 (POZ/BTB and AT hook containing zinc finger 1): S282 up
- SLC4A1AP (solute carrier family 4 member 1 adaptor protein): S82 up
- PRP4K (pre-mRNA processing factor kinase PRP4K): Y849 up
- DMXL2 (Dmx like 2): S1857 up
- SELENON (selenoprotein N): S13 up
- MEAK7 (MTOR associated protein MEAK7): S425 up
- LMNB1 (lamin B1): S23 up; S391 up
- NAP1L1 (nucleosome assembly protein 1 like 1): S69 up
- CDK17 (cyclin dependent kinase 17): S180 up
- SMARCA5 (SNF2 related chromatin remodeling ATPase 5): S116 up
- YTHDC1 (YTH N6-methyladenosine RNA binding protein C1): S424 up
- PHLDB1 (pleckstrin homology like domain family B member 1): S563 up
- SH3GL1 (SH3 domain containing GRB2 like 1, endophilin A2): S288 up
- CLIP1 (CAP-Gly domain containing linker protein 1): S204 up
- SMARCA4 (SWI/SNF related BAF chromatin remodeling complex subunit ATPase 4): S1417 up
- MTA1 (metastasis associated 1): T564 up
- ATL1 (atlastin GTPase 1): S10 up
- BAG4 (BAG cochaperone 4): S179 up
- RNF20 (ring finger protein 20): S138 up
- TRIM24 (tripartite motif containing 24): S811 up
- MYL6 (myosin light chain 6): S57 up
- ID2 (inhibitor of DNA binding 2): S14 up
- DNTTIP2 (deoxynucleotidyltransferase terminal interacting protein 2): S381 up
- ARFGEF3 (ARFGEF family member 3): S2061 up
- PNISR (PNN interacting serine and arginine rich protein): S290 up
- IGF2R (insulin like growth factor 2 receptor): S2409 up; S2484 up
- PRIMPOL (primase and DNA directed polymerase): S255 up
- RPS18 (ribosomal protein S18): S2 up
- MDC1 (mediator of DNA damage checkpoint 1): S168 up
- PLEKHO2 (pleckstrin homology domain containing O2): S390 up
- NIBAN2 (niban apoptosis regulator 2): S665 up; S681 up
- EIF3F (eukaryotic translation initiation factor 3 subunit F): S258 up
- AKAP13 (A-kinase anchoring protein 13): S1565 up
- BAZ2A (bromodomain adjacent to zinc finger domain 2A): S1397 up
- DPYSL2 (dihydropyrimidinase like 2): S522 up
- SRFBP1 (serum response factor binding protein 1): S203 up
- LRRC41 (leucine rich repeat containing 41): T327 up
- N4BP1 (NEDD4 binding protein 1): S288 up
- RBMX (RNA binding motif protein X-linked): S261 up
- RIC1 (RIC1 partner of RAB6A GEF complex): S1037 up
- ZNF106 (zinc finger protein 106): S937 up
- SREK1 (splicing regulatory glutamic acid and lysine rich protein 1): T363 up
- GON4L (gon-4 like): S1255 up
- PATJ (PATJ crumbs cell polarity complex component): T335 up
- MEIS1 (Meis homeobox 1): S196 up
- RPLP1 (ribosomal protein lateral stalk subunit P1): S104 up
- NASP (nuclear autoantigenic sperm protein): S421 up
- MAGED2 (MAGE family member D2): S265 up
- AASDHPPT (aminoadipate-semialdehyde dehydrogenase-phosphopantetheinyl transferase): S258 up
- WWP2 (WW domain containing E3 ubiquitin protein ligase 2): S211 up
- JPT1 (Jupiter microtubule associated homolog 1): S87 up
- ACLY (ATP citrate lyase): S455 up
- MVB12A (multivesicular body subunit 12A): S175 up
- PTMS (parathymosin): S2 up
- PWP1 (PWP1 homolog, endonuclein): S50 up
- HIRIP3 (HIRA interacting protein 3): S530 up
- ITGB4 (integrin subunit beta 4): S1474 up
- RASAL2 (RAS protein activator like 2): S864 up
- MAP4 (microtubule associated protein 4): S787 up
- WRNIP1 (WRN helicase interacting protein 1): S65 up
- FRMD6 (FERM domain containing 6): S544 up
- LUC7L2 (LUC7 like 2, pre-mRNA splicing factor): S347 up
- CAP1 (cyclase associated actin cytoskeleton regulatory protein 1): S308 up
- MTMR4 (myotubularin related protein 4): S629 up
- CACYBP (calcyclin binding protein): S3 up
- UBAP2 (ubiquitin associated protein 2): S473 up
- EDC4 (enhancer of mRNA decapping 4): S729 up; S844 up
- HRC (histidine rich calcium binding protein): S221 up
- CDCA3 (cell division cycle associated 3): S68 up
- LEMD2 (LEM domain nuclear envelope protein 2): S499 up
- SAFB2 (scaffold attachment factor B2): S444 up
- NOC2L (NOC2 like nucleolar associated transcriptional repressor): S56 up
- RALBP1 (ralA binding protein 1): S645 up
- GIPC1 (GIPC PDZ domain containing family member 1): S232 up
- TLE1 (TLE family member 1, transcriptional corepressor): S286 up
- USP24 (ubiquitin specific peptidase 24): S1299 up
- SPAG1 (sperm associated antigen 1): S423 up
- EBAG9 (estrogen receptor binding site associated antigen 9): S36 up
- INTS10 (integrator complex subunit 10): S231 up
- MAP7D1 (MAP7 domain containing 1): S446 up
- AMPD2 (adenosine monophosphate deaminase 2): S168 up
- IRF2BP1 (interferon regulatory factor 2 binding protein 1): S453 up
- SF3B2 (splicing factor 3b subunit 2): S309 up
- OXSR1 (oxidative stress responsive kinase 1): S427 up
- METTL3 (methyltransferase 3, N6-adenosine-methyltransferase complex catalytic subunit): S243 up
- TRIM28 (tripartite motif containing 28): S501 up
- CLASP1 (cytoplasmic linker associated protein 1): S646 up
- MTFR1L (mitochondrial fission regulator 1 like): S238 up
- PCM1 (pericentriolar material 1): S93 up
- RBM7 (RNA binding motif protein 7): S136 up
- HMGA1 (high mobility group AT-hook 1): S44 up
- ZYX (zyxin): S267 up
- HSPB1 (heat shock protein family B (small) member 1): S82 up

Proteins with sites that go down (70):
- A9Z1X7: S547 down
- ACIN1 (apoptotic chromatin condensation inducer 1): S216 down
- ACSS2 (acyl-CoA synthetase short chain family member 2): S30 down
- AFF1 (ALF transcription elongation factor 1): S588 down
- ANKS1A (ankyrin repeat and sterile alpha motif domain containing 1A): S647 down
- ATRX (ATRX chromatin remodeler): S634 down
- BCLAF1 (BCL2 associated transcription factor 1): S648 down; S496 down
- BRF1 (BRF1 general transcription factor IIIB subunit): S553 down
- C8orf33 (chromosome 8 open reading frame 33): T19 down
- CCNT2 (cyclin T2): S480 down
- CEP170 (centrosomal protein 170): S359 down
- CHD4 (chromodomain helicase DNA binding protein 4): S1535 down
- CTTN (cortactin): T401 down
- DDX21 (DExD-box helicase 21): S71 down
- DLG5 (discs large MAGUK scaffold protein 5): S264 down
- DST (dystonin): S1382 down
- DUT (deoxyuridine triphosphatase): S4 down
- EIF4G1 (eukaryotic translation initiation factor 4 gamma 1): S1147 down
- EIF5B (eukaryotic translation initiation factor 5B): S113 down
- ERRFI1 (ERBB receptor feedback inhibitor 1): S369 down
- EXOC4 (exocyst complex component 4): T237 down
- GSDMD (gasdermin D): S181 down
- H1-3 (H1.3 linker histone, cluster member): T147 down
- IRS1 (insulin receptor substrate 1): S1101 down
- JCAD (junctional cadherin 5 associated): S885 down
- LAD1 (ladinin 1): S272 down
- LMNA (lamin A/C): S22 down
- LMO7 (LIM domain 7): S300 down
- MAPKAP1 (MAPK associated protein 1): S315 down
- MAST3 (microtubule associated serine/threonine kinase 3): S146 down
- MATR3 (matrin 3): S188 down
- MCM4 (minichromosome maintenance complex component 4): T110 down
- MICAL3 (microtubule associated monooxygenase, calponin and LIM domain containing 3): S1649 down
- MICALL1 (MICAL like 1): S471 down
- MLF2 (myeloid leukemia factor 2): S238 down
- MRE11 (MRE11 double strand break repair nuclease): S688 down; S689 down
- MYH9 (myosin heavy chain 9): S1943 down
- MYOF (myoferlin): S1915 down
- NDRG1 (N-myc downstream regulated 1): S330 down
- NUMA1 (nuclear mitotic apparatus protein 1): S1862 down
- NUMB (NUMB endocytic adaptor protein): S295 down
- NUMBL (NUMB like endocytic adaptor protein): S324 down; S224 down
- PACS2 (phosphofurin acidic cluster sorting protein 2): S453 down
- PAICS (phosphoribosylaminoimidazole carboxylase and phosphoribosylaminoimidazolesuccinocarboxamide synthase): S27 down
- PARN (poly(A)-specific ribonuclease): S163 down
- PDCD5 (programmed cell death 5): S119 down
- PFKFB2 (6-phosphofructo-2-kinase/fructose-2,6-biphosphatase 2): S466 down
- PHLDB2 (pleckstrin homology like domain family B member 2): S513 down
- PHRF1 (PHD and ring finger domains 1): S973 down
- PI4KB (phosphatidylinositol 4-kinase beta): S294 down
- PPP1R12C (protein phosphatase 1 regulatory subunit 12C): S427 down
- PSIP1 (PC4 and SRSF1 interacting protein 1): T141 down
- PYGO2 (pygopus family PHD finger 2): S97 down
- RAD18 (RAD18 E3 ubiquitin protein ligase): T118 down
- RFC1 (replication factor C subunit 1): S312 down
- RIF1 (replication timing regulatory factor 1): S2348 down
- SETD2 (SET domain containing 2, histone lysine methyltransferase): S532 down
- SF3B1 (splicing factor 3b subunit 1): T211 down
- SORT1 (sortilin 1): S825 down
- SOX5 (SRY-box transcription factor 5): S439 down
- SPTAN1 (spectrin alpha, non-erythrocytic 1): S1217 down
- SRRM1 (serine and arginine repetitive matrix 1): S636 down; S638 down; S653 down
- SURF6 (surfeit 6): S74 down
- TBC1D25 (TBC1 domain family member 25): S506 down
- TERF2IP (TERF2 interacting protein): S203 down
- TFAP4 (transcription factor AP-4): S124 down
- TPX2 (TPX2 microtubule nucleation factor): T369 down
- TXLNA (taxilin alpha): S515 down
- WAC (WW domain containing adaptor with coiled-coil): S511 down
- WAPL (WAPL cohesin release factor): S77 down

Proteins with sites that go both ways (12):
- MYBBP1A (MYB binding protein 1a): S1163 down; S1290 down; S1308 up
- CHTF18 (chromosome transmission fidelity factor 18): S865 up; S225 down
- SRSF11 (serine and arginine rich splicing factor 11): S456 up; S483 down; T325 down
- DYNC1LI1 (dynein cytoplasmic 1 light intermediate chain 1): S510 up; S421 down
- AHNAK (AHNAK nucleoprotein): S93 down; S115 up
- VIM (vimentin): S420 up; S42 down
- NOLC1 (nucleolar and coiled-body phosphoprotein 1): S397 down; S508 down; S538 up
- GIGYF2 (GRB10 interacting GYF protein 2): S30 up; S236 down
- SRRM2 (serine/arginine repetitive matrix 2): T2289 down; S2449 up
- EEF2 (eukaryotic translation elongation factor 2): T57 up; S502 down
- MARCKSL1 (MARCKS like 1): S36 up; T148 down
- NUCLEOLIN (nucleolin multifunctional protein): S619 up; T76 down

Signature: FLECAINIDE
